Gene list: PRKAA2 knockdown 96h PC3
Species: Homo sapiens
Database: Enrichr library L1000 Kinase and GPCR Perturbations
Set type: genes differentially expressed after knockdown, knockout, mutation or overexpression of the named gene
Resource: https://clue.io/

Up-regulated or higher (300):
ABCC5, ABCD1, ABCF3, ABHD14A, ACOX3, ACTL6B, ADAM18, ADRA1A, AGO2, AHDC1, AKAP6, ANKRD36BP2, AOC4P, ARHGAP24, ARHGAP6, ARSF, B9D2, BAP1, BLZF1, BMP3, BMP7, BMP8A, BRD4, BRD7P3, BRME1,
CACNG2, CAMTA2, CARD9, CASP2, CASP5, CASZ1, CBLB, CCDC57, CCIN, CDH20, CDK12, CDK20, CDKN2D, CEACAM3, CEP131, CLEC1B, CMKLR1, CNPY3, CNTNAP3B, CORO2B, COX5A, COX7C, CR1, CSK, CUL7,
CXCL6, CYP2B6, DFFB, DGKG, DHDDS, DLC1, DLX2, DNAAF8, DNAJB12, DRICH1, DSTN, DYNC2I1, ECHDC2, EDN3, EEF1E1, EFR3B, EGR1, EIF3E, EPB41L4A, EPHA7, EPN2, ERC2-IT1, F11, FABP2, FAM174B,
FAM182B, FBXO46, FOXL1, FSD1, FUT9, GATA2, GCKR, GDNF, GJA8, GLP1R, GNAZ, GNL3LP1, GPC5, GREB1, GRIA4, GRIN2B, GYPA, GYS2, H2BC13, HAP1, HAPLN1, HECW1, HES2, HNRNPA1, HOXA7,
HPS1, HRH3, HTR1A, HTRA2, IAPP, IDUA, IL17A, IL18RAP, IL23A, IL7, ILF3, INF2, ITGA2, ITGB3, JAK3, KCNA6, KCNG2, KCNK7, KCNQ3, KDM6B, KIAA0319, KRT83, KSR1, LBX1, LDAH,
LDB1, LINC01587, LOC100127886, LOC100130331, LOC100130741, LOC100131532, LOC100131825, LOC100272216, LOC92249, LRRC23, LTB4R, MAD2L1BP, MAGEA8, MAGEB3, MAGEL2, MAML3, MAP1A, MAP3K11, MAP3K3, MAPK4, MASP2, MBD1, MCF2L2, MDM2, MGAT4C,
MGRN1, MINK1, MKRN3, MMADHC, MPIG6B, MRPS27, MSH6, MST1, MTSS2, MYBL2, MYH14, MYL9, MYO15A, N4BP2L2-IT2, NALF2, NCAPD2, NCAPH2, NCLN, NDRG1, NENF, NFATC4, NGF, NOP14-AS1, NOX3, NR2C1,
NR3C2, NSD3, NT5M, OPRM1, OR2S2, OR6A2, OR7A10, OR7A17, OR7C1, PCBD1, PDCD6, PDX1, PGP, PIN1P1, PITX3, PKM, PLA2G12A, PLEKHA2, PLK2, PNRC1, POLR3B, POU2F2, PPBPP2, PPEF2, PPP2R5D,
PRDM9, PRKAA1, PRKN, PRMT2IP, PRR15L, PTGER3, PTMA, PTPN21, PTPRJ, RAB6B, RABGGTB, RANBP3, RAP1GAP, RARS2, RBM26, REN, REPS1, RFX1, RFX3, RGS7, RHCE, RHO, RHPN1-AS1, RNF31, RPGR,
RPL15, RPL37, RPL7, RSL24D1, RUFY2, RXFP3, S100A5, SAXO6, SEC24D, SERPINA3, SERPINA7, SF3A1, SGSM3, SH3YL1, SHC3, SHOX, SIGLEC7, SIK2, SIPA1L3, SLC25A30, SLC2A4, SLC4A8, SNAI1, SNRNP200, SP100,
SPACA1, SPAG8, SPATA1, SPRED2, SPTAN1, SRD5A2, SRD5A3, SSTR5, ST8SIA5, SYTL2, TAAR5, TACR1, TAF1C, TAS2R7, TCP1, TCP10L, TEDAR, TEX41, TFCP2, THAP3, THEM6, TMEM238L, TNFSF12, TNK1, TNPO2,
TNPO3, TONSL, TOP3A, TRBC2, TRMT1, TTLL5, TTTY15, TUBA8, TYROBP, UBAC1, URB1, USP53, VAX2, VGLL3, WRAP53, XYLB, ZNF12, ZNF157, ZNF280B, ZNF335, ZNF446, ZNF529, ZSCAN2, ZXDB, ZXDC

Down-regulated or lower (300):
ACBD3, ACP2, ACTR10, AKAP5, AKR7A3, ALG12, AMELY, ANGPTL3, ANXA2P2, ANXA6, AP1AR, APOO, ARHGAP5, ASIC2, ASPA, ASPM, ATG10, ATG5, ATP1B1, ATP5IF1, AVL9, BLTP1, BMP2K, BMPR1B, BORA,
BRCA1, BRD1, BTK, BTN2A2, C1orf21, C5, C5AR2, CA3, CABYR, CALM1, CARS1, CATSPERZ, CBY1, CCDC70, CCL22, CCNG2, CCSER2, CD36, CD58, CDC25A, CDC42EP4, CDCA3, CDK5RAP3, CDKAL1, CDKN3,
CEP85, CERS6, CETN3, CHD1L, CHEK2, CLEC2D, CLN3, CMA1, COG2, COMMD8, COMT, CREB1, CRYBB3, CSTF1, CSTF2T, CTNND2, CYCS, CYLC1, CYP2R1, DBF4, DDO, DDX51, DEFB126, DHODH, DHX15,
DHX29, DIS3, DMD, DNAJC6, DTWD1, ECE2, EDAR, EFCAB14, EHMT1, EIF2S2, EIF3G, EMD, EPB41L3, EPS15L1, ERCC8, FAN1, FCHO1, FEZ2, FH, FKTN, GABPA, GJD2, GMFB, GMPPB, GNAT1,
GNPDA1, GOLGA4, GPATCH2, GPD2, GPKOW, GRIK5, GRTP1, GSTM4, HDAC6, HFE, HIRIP3, HMGB1, HP1BP3, HSF2BP, HSPA2, HTT, IARS2, IGFALS, IGFBP6, INO80D, JPT2, KCNAB3, KCNQ4, KIF18A, KIF1C,
KIF23, KIF2A, KIF2C, KRTAP2-4, LAMA5, LENEP, LGALS2, LIMS1, LRRC20, LTB4R2, LUC7L3, LUZP4, MAGED1, MAGOH, MAK16, MAN1A2, MAP1LC3B, MCM2, MCM6, MCM9, MED21, MED4, METTL5, MFAP3L, MIEF1,
MIF, MNAT1, MOSPD2, MRPL40, MRPS16, MRPS2, MTHFR, MTO1, MTSS1, MVP, MYO19, NAA35, NCALD, NDUFB4, NDUFS4, NEUROG1, NFE2L1, NFE2L2, NKTR, NOL12, NOP56, NSF, NUP88, NUP93, NXT1,
OGFOD2, OPN3, OR10C1, OR2B6, OR2J2, OR2W1, ORMDL2, OSBPL10, OSBPL11, PANK3, PARD3, PARN, PC, PDS5B, PGRMC1, PHF20L1, PHLPP2, PICALM, PIK3C2A, PITPNC1, PLA1A, PMPCA, PNPLA3, POU3F2, PPAN,
PPFIA1, PPP2R5A, PPY, PRKACG, PRKAG2, PRO2964, PRR3, PSMA1, PSMB6, PSMD10, RAB3GAP2, RAD54B, RASA3, RETSAT, RIOX1, RIPK2, RPL13A, RPL18, RPL39, RPL39L, RPL7A, RPP14, RPS15, RPS24, RTCA,
RTCB, RTF2, RUNX1T1, SAMSN1, SCN11A, SCN7A, SEC22A, SEC31B, SEH1L, SEMA4D, SERINC3, SERINC5, SETD3, SFRP1, SGCB, SIPA1L1, SIRT7, SLC13A2, SLC20A1, SLC2A9, SLC35F2, SNAPC3, SNRPA1, SNX4, SOX9,
SPAG7, SPOUT1, SPTLC1, SSBP2, SSX2IP, SSX5, STAM, STUB1, STX2, SURF2, SYNPO2L, TBX2, TERF2, TEX30, TMEM80, TMEM97, TMX1, TNS2, TOPBP1, TPR, TRAIP, TRAM1, TRIM14, TRIP10, TRPV1,
TSN, TUBGCP5, TXNDC9, TYRP1, UBA2, UBA3, UBE2I, UBOX5, UBR7, URB2, UTP18, UTP20, VTI1B, XPNPEP3, YIPF5, YME1L1, ZBTB11, ZFP30, ZFY, ZNF16, ZNF180, ZNF304, ZNF780B, ZSCAN32, ZW10
